# Selinexor _C32

Organism: Homo sapiens
Source: Harmonizome dataset Tahoe Therapeutics Tahoe 100M Perturbation Atlas
Set type: drug perturbation
Association: gene-drug perturbation associations by differential expression of gene following drug perturbation
Measurement: gene expression by RNA-seq

Selinexor perturbation in C32 cell line (Tahoe Therapeutics)

Increased expression (100):
- INPP4B (inositol polyphosphate-4-phosphatase type II B)
- PCLO (piccolo presynaptic cytomatrix protein)
- NAMPT (nicotinamide phosphoribosyltransferase)
- CD109 (CD109 molecule)
- NDRG1 (N-myc downstream regulated 1)
- PITPNC1 (phosphatidylinositol transfer protein cytoplasmic 1)
- ITPR1 (inositol 1,4,5-trisphosphate receptor type 1)
- HSP90B1 (heat shock protein 90 beta family member 1)
- PFKFB4 (6-phosphofructo-2-kinase/fructose-2,6-biphosphatase 4)
- VMP1 (vacuole membrane protein 1)
- RNF150 (ring finger protein 150)
- NAV2 (neuron navigator 2)
- NEDD4L (NEDD4 like E3 ubiquitin protein ligase)
- GBE1 (1,4-alpha-glucan branching enzyme 1)
- HILPDA (hypoxia inducible lipid droplet associated)
- BACE2 (beta-secretase 2)
- ADM (adrenomedullin)
- COPA (coat protein complex I subunit alpha)
- XPO1 (exportin 1)
- SLC2A3 (solute carrier family 2 member 3)
- TMEM255B (transmembrane protein 255B)
- HIVEP2 (HIVEP zinc finger 2)
- CABIN1 (calcineurin binding protein 1)
- IGFBP3 (insulin like growth factor binding protein 3)
- PRELID2 (PRELI domain containing 2)
- RNASE12 (ribonuclease A family member 12 (inactive))
- ASPH (aspartate beta-hydroxylase)
- IFRD1 (interferon related developmental regulator 1)
- DDIT4 (DNA damage inducible transcript 4)
- P4HB (prolyl 4-hydroxylase subunit beta)
- GPRC5A (G protein-coupled receptor class C group 5 member A)
- EFR3B (EFR3 homolog B)
- ANO10 (anoctamin 10)
- KMT2E (lysine methyltransferase 2E (inactive))
- PCCA (propionyl-CoA carboxylase subunit alpha)
- PLOD2 (procollagen-lysine,2-oxoglutarate 5-dioxygenase 2)
- ABTB2 (ankyrin repeat and BTB domain containing 2)
- PPFIA4 (PPFI scaffold protein A4)
- FOS (Fos proto-oncogene, AP-1 transcription factor subunit)
- CLMN (calmin)
- SSBP3 (single stranded DNA binding protein 3)
- TRIO (trio Rho guanine nucleotide exchange factor)
- ESYT2 (extended synaptotagmin 2)
- KMT2C (lysine methyltransferase 2C)
- ZMIZ1 (zinc finger MIZ-type containing 1)
- SND1 (staphylococcal nuclease and tudor domain containing 1)
- GLS2 (glutaminase 2)
- ANO6 (anoctamin 6)
- MYH9 (myosin heavy chain 9)
- STK32A (serine/threonine kinase 32A)
- MYO1E (myosin IE)
- EGLN1 (egl-9 family hypoxia inducible factor 1)
- SEPTIN9 (septin 9)
- PLA2G4A (phospholipase A2 group IVA)
- FNDC3B (fibronectin type III domain containing 3B)
- FOSL1 (FOS like 1, AP-1 transcription factor subunit)
- HIVEP3 (HIVEP zinc finger 3)
- CCNL1 (cyclin L1)
- UBR5 (ubiquitin protein ligase E3 component n-recognin 5)
- PARVB (parvin beta)
- MCL1 (MCL1 apoptosis regulator, BCL2 family member)
- FMNL2 (formin like 2)
- STAT3 (signal transducer and activator of transcription 3)
- EFCAB13 (EF-hand calcium binding domain 13)
- ATXN1 (ataxin 1)
- TBC1D22A (TBC1 domain family member 22A)
- IL1RAP (interleukin 1 receptor accessory protein)
- VEGFA (vascular endothelial growth factor A)
- AFDN (afadin, adherens junction formation factor)
- SEC24A (SEC24 homolog A, COPII component)
- SAMD4A (sterile alpha motif domain containing 4A)
- KHDRBS3 (KH RNA binding domain containing, signal transduction associated 3)
- ELF2 (E74 like ETS transcription factor 2)
- SMYD3 (SET and MYND domain containing 3)
- STRIP2 (striatin interacting protein 2)
- NPAS2 (neuronal PAS domain protein 2)
- ANK2 (ankyrin 2)
- SLC5A3 (solute carrier family 5 member 3)
- HSP90AB1 (heat shock protein 90 alpha family class B member 1)
- BHLHE40 (basic helix-loop-helix family member e40)
- DMXL1 (Dmx like 1)
- KLF10 (KLF transcription factor 10)
- NBAS (NBAS subunit of NRZ tethering complex)
- CRYBG3 (crystallin beta-gamma domain containing 3)
- NT5C3A (5'-nucleotidase, cytosolic IIIA)
- RYBP (RING1 and YY1 binding protein)
- KDM4C (lysine demethylase 4C)
- ICAM1 (intercellular adhesion molecule 1)
- ARFGEF3 (ARFGEF family member 3)
- EXT1 (exostosin glycosyltransferase 1)
- LPP (LIM domain containing preferred translocation partner in lipoma)
- NUP58 (nucleoporin 58)
- DSCAM (DS cell adhesion molecule)
- RBPJ (recombination signal binding protein for immunoglobulin kappa J region)
- TEAD1 (TEA domain transcription factor 1)
- ZSWIM6 (zinc finger SWIM-type containing 6)
- GPHN (gephyrin)
- AFAP1 (actin filament associated protein 1)
- RASA3 (RAS p21 protein activator 3)
- OTUD7B (OTU deubiquitinase 7B)

Decreased expression (100):
- IGFBP5 (insulin like growth factor binding protein 5)
- SERPINE2 (serpin family E member 2)
- GAPDH (glyceraldehyde-3-phosphate dehydrogenase)
- FMN1 (formin 1)
- VIM (vimentin)
- MAGI2 (membrane associated guanylate kinase, WW and PDZ domain containing 2)
- FN1 (fibronectin 1)
- DCBLD2 (discoidin, CUB and LCCL domain containing 2)
- TMSB10 (thymosin beta 10)
- HLA-B (major histocompatibility complex, class I, B)
- IMMP2L (inner mitochondrial membrane peptidase subunit 2)
- IFI16 (interferon gamma inducible protein 16)
- GPC6 (glypican 6)
- HMCN1 (hemicentin 1)
- S100A6 (S100 calcium binding protein A6)
- FRMD4A (FERM domain containing 4A)
- DCT (dopachrome tautomerase)
- EHBP1 (EH domain binding protein 1)
- PTCHD4 (patched domain containing 4)
- SPARC (secreted protein acidic and cysteine rich)
- GDF15 (growth differentiation factor 15)
- NLGN1 (neuroligin 1)
- MACROD2 (mono-ADP ribosylhydrolase 2)
- CALD1 (caldesmon 1)
- SCD (stearoyl-CoA desaturase)
- COL19A1 (collagen type XIX alpha 1 chain)
- NUCKS1 (nuclear casein kinase and cyclin dependent kinase substrate 1)
- DOCK4 (dedicator of cytokinesis 4)
- SOX5 (SRY-box transcription factor 5)
- TNNC1 (troponin C1, slow skeletal and cardiac type)
- FRMD5 (FERM domain containing 5)
- LAMB1 (laminin subunit beta 1)
- TAGLN2 (transgelin 2)
- HSPA5 (heat shock protein family A (Hsp70) member 5)
- MMP16 (matrix metallopeptidase 16)
- FTL (ferritin light chain)
- VGF (VGF nerve growth factor inducible)
- ARHGAP5 (Rho GTPase activating protein 5)
- SFTPA2 (surfactant protein A2)
- NAV3 (neuron navigator 3)
- S100A9 (S100 calcium binding protein A9)
- TMTC2 (transmembrane O-mannosyltransferase targeting cadherins 2)
- SNCA (synuclein alpha)
- FBXL7 (F-box and leucine rich repeat protein 7)
- MDM2 (MDM2 proto-oncogene)
- RPS19 (ribosomal protein S19)
- IL1RAPL1 (interleukin 1 receptor accessory protein like 1)
- MTPN (myotrophin)
- MARCKS (myristoylated alanine rich protein kinase C substrate)
- TNFRSF19 (TNF receptor superfamily member 19)
- SNTB1 (syntrophin beta 1)
- RPLP1 (ribosomal protein lateral stalk subunit P1)
- PGK1 (phosphoglycerate kinase 1)
- NHSL1 (NHS like 1)
- ANKRD28 (ankyrin repeat domain 28)
- CD63 (CD63 molecule)
- B2M (beta-2-microglobulin)
- PKM (pyruvate kinase M1/2)
- TMEM158 (transmembrane protein 158)
- A2M (alpha-2-macroglobulin)
- ARPC2 (actin related protein 2/3 complex subunit 2)
- GNAS (GNAS complex locus)
- TPI1 (triosephosphate isomerase 1)
- MKLN1 (muskelin 1)
- IFI6 (interferon alpha inducible protein 6)
- POTEF (POTE ankyrin domain family member F)
- RBMS3 (RNA binding motif single stranded interacting protein 3)
- HIF1A (hypoxia inducible factor 1 subunit alpha)
- HSP90AA1 (heat shock protein 90 alpha family class A member 1)
- PCDH7 (protocadherin 7)
- NRCAM (neuronal cell adhesion molecule)
- LSAMP (limbic system associated membrane protein)
- SDC2 (syndecan 2)
- ZBTB20 (zinc finger and BTB domain containing 20)
- RPL37A (ribosomal protein L37a)
- CCND1 (cyclin D1)
- TCF12 (transcription factor 12)
- CALM1 (calmodulin 1)
- NFAT5 (nuclear factor of activated T cells 5)
- TRIM2 (tripartite motif containing 2)
- OXR1 (oxidation resistance 1)
- SEM1 (SEM1 26S proteasome subunit)
- PTPN12 (protein tyrosine phosphatase non-receptor type 12)
- RPS6 (ribosomal protein S6)
- PDE4B (phosphodiesterase 4B)
- SEMA3A (semaphorin 3A)
- RPL35A (ribosomal protein L35a)
- IFITM3 (interferon induced transmembrane protein 3)
- PLCB1 (phospholipase C beta 1)
- SCFD2 (sec1 family domain containing 2)
- MYO5A (myosin VA)
- ITPR2 (inositol 1,4,5-trisphosphate receptor type 2)
- MBNL2 (muscleblind like splicing regulator 2)
- BBX (BBX high mobility group box domain containing)
- MITF (melanocyte inducing transcription factor)
- SMURF1 (SMAD specific E3 ubiquitin protein ligase 1)
- MMP14 (matrix metallopeptidase 14)
- FBXL17 (F-box and leucine rich repeat protein 17)
- HSPB1 (heat shock protein family B (small) member 1)
- DSTYK (dual serine/threonine and tyrosine protein kinase)
